# PRMT5

Organism: Homo sapiens
Source: Harmonizome dataset LINCS L1000 CMAP CRISPR Knockout Consensus Signatures
Set type: gene perturbation
Association: gene-gene associations by differential expression of gene A following perturbation of gene B
Measurement: gene expression by L1000 assay

protein arginine methyltransferase 5.  (NCBI Entrez Gene Database, 10419)

Increased expression (249):
XIC, CHAC1, SLC30A1, HSPA1A, TACSTD2, ZBTB18, HMOX1, RND3, GADD45A, SERPINB2, GJA1, MICAL2, PODXL, DOCK9, TPSAB1, EIF5B, KRT17, PRG2, SCGB2A2, DKK1, LTF, GPRC5A, DDAH1, H2BC12, RFTN1,
WDR7, NXN, GOLM1, NT5E, PPL, SCGB1D2, CFB, F13A1, KDM6A, COL5A2, METRN, DNAJC2, NARS1, ITGAM, RNF6, H2BC5, ASNS, MET, ASPN, CCNA2, CD163, MXRA5, HSPH1, AZU1, DNAJA1,
G0S2, RGCC, DNMT1, LRIG1, C4BPA, CHORDC1, CD14, ABCC3, HERPUD1, GNAI1, BASP1, TGM2, ZMPSTE24, SLC1A3, CCDC86, HSPA9, GARS1, ZC3H15, PRPF3, ODC1, SIK1, CD55, C3, SCPEP1, ZBTB35,
TBC1D9, CNTN1, LIMCH1, DSP, SLC35D1, PLAAT3, SRPK1, CXCL8, FGG, TNS3, DDX21, YTHDF1, GSPT1, AMOTL2, HSPA4L, MIR22HG, MMP11, DNAJA3, EIF1AX, SV2B, TUBB6, PLAAT4, NFATC3, FTH1, JMJD6,
U2SURP, H2BC9, CLDN1, FCER1G, PDGFC, KRT14, SFTPB, H2AC6, BTG2, BID, AKAP8, ANKRD11, PLK2, SMC1A, RNASE2, PICALM, HSPE1, MYCBP2, OSBPL3, MLLT11, ADAM9, GTPBP4, PLAUR, PTCH1, CXCL2,
HACD2, CHST2, EGR1, SENP6, RCHY1, PIK3CA, SSB, STIP1, KRT7, MED13, TXNRD1, TMEM158, MAFB, TXNL1, SLC20A1, PTPN13, PLA2G4A, KRT16, NOTCH2, RAMP1, GLRX2, RRN3, TGFA, LRRC59, COL5A1,
EDRF1, LAMB3, MSLN, ABHD3, GALNT7, CEBPB, PUM3, TRIO, S100A9, ALOX5, EFR3A, NOL6, ZNF532, RNASE3, GOLIM4, RABGGTB, ELANE, MYC, DUSP7, ELOVL5, CSRP3, NUP58, NR4A2, IRS2, DDX3X,
FOXO1, ADCY9, KRT6A, GABBR2, PMAIP1, PILRB, NFE2L3, NXF1, FILIP1L, ENAH, PUDP, PRTN3, RRP15, SLC39A14, ITSN2, C1S, TIPARP, IRS1, SLC3A2, SLPI, PCDH17, NOP2, CYBB, TAF1D, TYROBP,
SAFB2, SOX9, YRDC, UBA1, NCKAP1, RAB9A, PCCB, GABBR1, PIEZO1, CEL, DOHH, WWC2, CRISPLD2, TARS1, PLEKHB2, ABCF3, VTN, DNTTIP2, SERPINH1, CST6, DUSP10, CHN1, SLC39A6, ALOX5AP, NME1,
NCLN, HSPA4, SLTM, SUGP2, RBPMS, SLC75A1, NSMF, CCNL2, DLX5, MAN2A1, RAP2B, APOL1, KRT15, ZBTB11, LSM5, YARS1, DAXX, SLC35F2, TSPO, PRP4K, PPP4R1, AZGP1, TFPI2, MBOAT7

Decreased expression (250):
DMAC2L, IFITM1, DLK1, TFPI, MAL, PRUNE2, CXCL12, COG7, PLA2G2A, CHEK2, TUBA1A, IFI27, FHL1, CRABP1, FGFR1, RNASET2, DLGAP5, MAP7, TYRP1, DENND2D, IGFBP2, LGALS3BP, TOX, CLCA1, IFI6,
FAR2, ACKR3, CCNG1, ERAP2, CDKN3, GPX3, PXMP2, SELENOP, MUC2, SLC2A10, FUT8, PTGIS, MYCN, FBLN5, ADD3, EIF1AY, PHLDA1, ARMCX2, CPE, GPC3, HILPDA, AKR1C3, SSBP2, ASCL1, AK4,
BIRC5, L1TD1, TUBB2B, PSMB9, ADA, DLST, KDM5D, PCSK1, GUSBP3, ARMCX1, DHRS2, FGF13, KRT19, GATD3, NSG1, FABP5, IL10RB, DCUN1D4, SERPINE2, P2RX4, TRMT2B, TSPAN6, CCNB1IP1, PEX2, POLE2,
TIMM9, MEN1, RNASEH2A, NUCKS1, GATM, ALDOC, MAP2K6, NPIPB3, ZNF652, HAUS4, AURKB, EFCAB11, TP53, RMND1, ITM2C, MYL6B, LMCD1, ASH2L, ESD, H1-10, CNIH1, BNIP3L, PTGER4, DNTT, ST6GALNAC2,
RPS4Y1, ADH1B, CEP15, AKR1A1, COL9A3, ARMCX6, ACAT2, IGFBP5, CEMIP, LTA4H, CDCA4, TCEAL1, AKR7A2, EMX2, LEPR, PRIM1, ACTR10, ALDH6A1, CD200, IFI44L, IFT52, PSME1, SPON1, CGRRF1, ACTG2,
MAB21L2, PIGP, SELL, TCF7, ENPP2, DHTKD1, CDC25B, CIRBP, RBM3, LAGE3, RRAGD, TMEM187, PRR5L, PLP1, CDC42, RAB11FIP1, MLF1, GMDS, PSIP1, COL2A1, CRYL1, STON1, PPP2R5C, DEFA6, CRABP2,
CPVL, MDK, SPINK4, LITAF, MAGED2, SDC2, SLC27A2, REG3A, ACP6, LSP1, LCK, RHOH, SIRT5, GCH1, MAMLD1, RNF125, COMMD8, IRX5, PGAM1, PDLIM3, IDH2, GSTA4, FABP6, B3GNT1, CARHSP1,
NIPSNAP1, EIF4EBP1, SPINT2, MYO5C, PLIN2, IFITM2, LGALS3, PSMB8, PROM1, SPAG4, LDB3, CXCR4, ACP5, PITPNC1, IL13RA2, NES, ITGB3BP, PLN, ZSCAN18, WDTC1, IFI16, TRAF5, EMC9, NEBL, ETFB,
UBR7, WWTR1, CCN5, MEOX2, RBBP4, QPRT, INSIG1, ACTA2, KRT20, NUP37, TMEM14A, FBP1, ERLIN2, CALHM2, PRKD3, LACTB2, TSPAN31, PCSK1N, NAP1L1, COLEC12, PRKCQ, PRKD1, CRIP2, GINS1, RARRES1,
CDH3, TPM4, HLA-F, ATRAID, NUBPL, ZNF226, IFIT1, PLPBP, TMX1, EPHB2, LANCL1, HLA-C, BAX, TARBP1, TRAF3IP2, CDKN1B, HNMT, SRPX, IMPDH2, PLSCR1, SKAP2, GSN, SLC17A5, HBB, ZBED8

Link: https://ncbi.nlm.nih.gov/gene/10419
